Organism: Homo sapiens
Source: Enrichr library LINCS L1000 Chem Pert
Set type: genes differentially expressed after treatment with a drug or compound
Resource: https://clue.io/

Up-regulated or higher (24):
DMAC2, DYNC1LI2, TAF4, KHDRBS3, BSPRY, SIRT3, ZWINT, KLHL35, ZWILCH, ZXDC, AMZ2, CASP1, DICER1, HSPH1, IL27RA, PTK2B, HSP90B1, TGFBR2, ARHGAP12, ORC1, IGHM, ZXDB, ZC3H7B, IGF1R

Down-regulated or lower (12):
H2BC8, MYO10, HCN2, ATP2C1, BAIAP2, RECK, ALOX5AP, PLXNA1, AMDHD2, ARRB2, CBFA2T2, CDC14B

Gene set: CPC006 HA1E 6H-nf-kb activation inhibitor ii, jsh-23-6.0
